Organism: Homo sapiens
Source: Enrichr library LINCS L1000 Chem Pert
Set type: genes differentially expressed after treatment with a drug or compound
Resource: https://clue.io/

Up-regulated or higher (159):
A4GALT, ACO1, AFP, AGO2, AIRIM, AK2, ALDH1L1, ALDH3B2, ANGPT2, ANXA11, AP1S1, AP2S1, APOE, AQP1, ARHGAP28, ARHGAP33, ARHGAP35, ARHGEF15, ARHGEF3, ARID1A, ARID5B, ARL6IP1, ASB4, ATP11A, ATP1A1,
ATP5F1D, ATXN10, ATXN2L, BAP1, BEX4, BNC2, CACNA1G, CACNG4, CACNG5, CARMIL1, CBS, CCDC9, CCL25, CCR9, CD7, CDC14A, CERS4, CETN1, CHMP4A, CLDN7, COL1A1, CPPED1, CRELD2, CRKL, CST8,
CSTF2T, CXCR4, DBH, DCAF11, DDX18, DDX28, DERA, DHRS7, DICER1, DLEU2, DNAI2, DNALI1, DPM2, DPYSL3, DSG2, DSN1, DTNA, EDA, EDEM3, EHD1, ELAVL1, EMC7, EN1, EPB41L3, ERG,
ERGIC3, ERLIN1, ESR1, FAM53C, FBL, FOXC2, FOXO1, FRY, FZD3, GABRB3, GMCL1, GPR107, GPR22, GTF2H2B, GTPBP1, GYPA, GZMA, HADHA, HAVCR1, HEMK1, HLF, HNF4A, HNF4G, HNRNPAB, HNRNPM,
HSF1, HSPH1, IGHM, INTS9, IRS4, ITGB1, KDM6A, KHSRP, KIF5C, LAP3, LDAH, LHX2, LOXL2, MAGED2, MARCKS, MCM3, MELK, NABP1, NALF2, NFATC4, NOS3, NUDT7, PEX1, PHKB, PKP3,
PMEPA1, POLD4, POU5F1P4, PPP1R17, PRDX1, PSIP1, PTK2B, PTPRC, PWP1, RAB5A, RAD51C, RAP1GAP, RNGTT, RTN3, SMNDC1, SOX11, SYK, TAF4, TBC1D1, TBXA2R, TDP2, TFDP2, TNFAIP8, TOMM70, TRAPPC3,
TSKU, UBAP2L, UBE2C, UBQLN2, VAV3, WNT7A, WSB2, ZBTB35, ZNF586

Down-regulated or lower (242):
HESX1 RRN3 AKAP7 CMAHP FERMT2 GPR25 ESPN KCNJ5 CTSE ASB4 ATXN7L1 GHITM CD164 C2 PSG3 HFE SOS2 ADAMTS2 EIF1 CSTF1 CYP2A7P1 NR1H2 TBC1D16 EFCAB11 PTK2
ZSCAN16 CD4 GPR161 BLOC1S1 BMERB1 CFP ABCF2 CENPQ BEND5 RETREG2 CNTLN UGDH CSF1 CD40 ITGB3 AKTIP HLA-DOA CDKL3 CLTA CACNA1C EVA1B EID1 ITIH4 ADO CRYBB1
ZC2HC1C ADAM20 LYST DIMT1 CDC42 IGFBP6 CD47 GATD3 FAM182B WIPI1 DCUN1D4 BTN3A1 GRK3 NUP133 SUGCT AURKA ZNF84 FHL1 RSU1 BTBD7 IL6ST ALPL COL4A3 DNASE2 ZNF93
FAS CDKL5 CPNE6 CFAP298 TIMM17B EFNA4 OXCT1 DNAJB1 INTS3 COX7B INHBE DLEC1 ALG12 ARHGDIB C6orf120 CDC14B SNCA ZSCAN12 CD82 TEFM ARHGAP33 ADAM17 ZZEF1 LAMP5 DHX9
CAPN6 ZPBP CD1B CASP10 DAXX BAX GOLPH3 FXYD6 STAT5B GNB1 C2CD2 CHST5 COPE CD84 ERG28 CREBBP AKR1C1 BLNK SYNRG EPAS1 SEC61A2 CLN3 DDX3X CROCCP3 STX4
CREB1 NUS1P3 CCND1 LINC00574 DUSP4 GABRP EIF2B3 ZNF821 CASP2 ASS1 DDR1 CAPRIN1 FER COPZ1 COL10A1 CRY2 CD80 WASF3 CAPNS1 GAL MEF2C GRM4 SHC1 LSR HOOK2
ABCC6 CD55 CALM3 EIF5A FBXO11 GALR3 CLEC1B TRAPPC6A FGF18 GTF2A2 CACNB2 BMP7 GADD45B C19orf53 CRKL CLDN18 CREM CNPY2 APOL5 ZP2 SLC5A6 AKAP6 YJU2 DPP4 ZYX
C6orf47 KLK13 CAPN3 TRIM2 ID4 H2BC5 MAPKAPK2 HBB TCTN3 EIF3H CD86 RRP12 IDH3G AP3B1 BIN1 GJB5 ZDHHC6 H3C11 EEA1 ACSBG1 BCAN HNRNPL ARHGAP26 CD1A ASMT
SNTB2 CIZ1 HSD17B12 HGF ZNHIT1 POP4 PRPF18 CTTN H1-10 ITGA8 IGFALS CDC14A FKBP1A COX7A2 CALD1 FZD1 ATP6V1F ADCY9 ADGRB3 CDC16 NISCH VCAN POLR1HASP SLC37A4 CSPG4
EPB41L1 ZRSR2 ABHD14A HSP90AA1 PIK3R3 ALMS1 ANKRD27 CLEC7A NPRL3 AAGAB COLGALT2 FAM222B RADX ASB1 GRIN1 DDX54 FRMPD4

Gene set: CPC006 PC3 24H-BRD-K04853698-10.0
